Organism: Homo sapiens
Source: Enrichr library Sciplex Drug Perturbation Signatures 2025
Set type: genes differentially expressed after treatment with a drug or compound
Resource: https://jaspar.elixir.no/

Up-regulated or higher (500):
AARS1, ACACA, ACO2, ACSBG1, ADAM17, ADAMTS3, ADARB1, ADD2, ADGRB3, ADGRV1, AHCTF1, AHI1, AK3, AKAP9, AMMECR1, ANAPC11, ANKIB1, ANKLE2, ANKRD11, ANKRD12, ANO10, ANTXR2, ANXA2, AP1G1, AP2B1,
AP2M1, AP3D1, APOLD1, APTX, ARF1, ARHGAP11B, ARHGEF2, ARIH1, ARIH2, ARL5A, ARL8B, ASCC1, ASH1L, ASPH, ASPM, ASXL1, ATM, ATP5F1A, ATP6V1A, BAZ2A, BBX, BCAT1, BCL2L13, BDP1, BLMH,
BLVRB, BMP2K, BTAF1, BTNL9, C1RL, CALR, CALU, CAMKMT, CAMTA1, CANX, CAPZB, CARS1, CBFA2T2, CCND3, CCNL2, CCNT2, CEP170, CEP57, CHD6, CHD7, CIZ1, CKAP2, CLASP2, CLNS1A, CMC4,
CMIP, CNOT6, CNOT9, COG5, COMMD1, COP1, CPEB3, CPED1, CR1L, CREB3L2, CTR9, CUX1, DBF4, DCAF13, DCAF6, DCBLD2, DCUN1D5, DDI2, DDX55, DDX6, DENND4A, DHRS3, DIP2A, DNM2, DNPEP,
DOT1L, DPY19L3, DSCAM, EAPP, ECM1, ECT2, EEF2, EEIG2, EGFL7, EGFL8, EHBP1, EIF1AX, EIF3A, EIF5AL1, ELF2, ELOVL5, EMC3, EPB41, EPC1, EPRS1, EPS15, ERBIN, ERO1A, ESYT2, FAM13A,
FAM178B, FAM193A, FAM222B, FAM78A, FANCA, FANCI, FARSA, FASTKD4, FBL, FBXL13, FBXL20, FBXO11, FGF13, FLNB, FMNL3, FNBP1, FOXO3, FOXP1, FRMD4A, FRYL, FYCO1, FYN, GATAD1, GATAD2B, GBE1,
GFPT1, GLB1, GLG1, GLMN, GLO1, GMCL1, GNAQ, GNE, GNPDA1, GOLGA4, GOSR1, GPATCH8, GPR107, GRB2, GSPT1, GTF2H3, GUF1, H2AC6, HBA1, HBE1, HDAC8, HECTD1, HERC2, HERC4, HIBCH,
HILPDA, HIP1, HMBOX1, HNRNPL, HNRNPLL, HP1BP3, HSDL2, HSPA4, HSPA5, HYOU1, IARS1, INO80, INTS6, INTS6L, IRF2BP2, IRF2BPL, ITCH, ITFG1, KANSL1, KCNMB3, KDM2B, KDM4B, KDM6A, KDM7A, KIAA1958,
KIF1B, KIF20B, KIF21A, KIF2A, KLHL20, KRTAP11-1, KSR1, LARP1, LCOR, LDHA, LIMS1, LMAN1, LMO2, LNX1, LOC112694756, LRBA, LRP12, LRPPRC, LTBP1, LUC7L, MAP1B, MAP2K5, MAP4K3, MAPK8IP3, MARCHF3,
MBD5, MBNL1, MCFD2, MCPH1, MED13, MEF2C, METAP1, METAP2, MOB1B, MORF4L1, MRTFA, MTHFD1L, MTHFD2, MTHFD2L, MYCBP2, MYLIP, MYO19, MYO9A, N4BP2L2, NALF1, NBAS, NCAPG, NEK7, NF1, NFAT5,
NFATC2IP, NFE2L1, NIPAL3, NIPSNAP2, NKTR, NPEPPS, NQO2, NRAS, NRIP1, NRXN3, NSRP1, NUMB, NUP160, NUP62, NUSAP1, NVL, OGA, ORAI2, OSBP, OSBPL8, P4HA1, PACS1, PAFAH1B1, PARP16, PCDHB16,
PCED1B, PCM1, PCNT, PCSK6, PDE3B, PDLIM5, PDPK1, PEAK1, PGK1, PHF12, PHF20L1, PHLPP1, PHTF2, PI4KB, PICALM, PIK3C2A, PLEKHM2, PLOD3, PMM2, POLG2, POM121C, POT1, PPARD, PPCDC, PPFIA1,
PPIB, PPP1R12B, PPP1R16B, PRICKLE3, PRKACB, PRKCA, PROC, PRPF40B, PSIP1, PSMD1, PSMD5, PSPC1, PSPH, PTPN1, QTMAN, RAB11FIP1, RAB1A, RAB28, RAB33B, RAB6A, RABL6, RACK1, RAD51AP1, RAI14, RAP1B,
RAPGEF1, RAPGEF2, RARS2, RAVER2, RBM18, RBM33, RBM41, RFX3, RFX7, RHAG, RICTOR, RIPOR3, RLF, RNF111, RNF138, RNF215, RNF216, RNF24, RNPC3, RO60, RPL11, RPL13A, RPL14, RPL19, RPL3,
RPL5, RPL8, RPL9, RPLP2, RPS20, RPS21, RPS25, RPS6KA3, RPS6KA5, RPS6KC1, RPS8, RPTOR, RSRP1, RTN3, RTN4, SAMD4A, SART3, SBF2, SBNO1, SCAMP3, SCFD1, SDHC, SEC24D, SEPTIN6, SERPINB9,
SESN2, SETD5, SF3B3, SH3BGRL3, SH3GL1, SHARPIN, SHMT1, SIK2, SIL1, SIPA1L3, SLC12A6, SLC16A1, SLC17A5, SLC25A37, SLC2A1, SLC37A3, SLC38A2, SLC39A11, SLC5A3, SLC7A11, SLC9D1, SLCO2B1, SMG6, SMG9, SMIM44,
SMURF1, SNX1, SNX25, SNX9, SPG7, SPPL3, SQLE, SREBF2, SRFBP1, SRPK2, SRRM1, SRSF11, SSH2, SSX2IP, STAT3, STIP1, STRBP, SUPT5H, SYCP2, TAF15, TAF2, TAGLN2, TBC1D12, TCEA1, TCF12,
TET1, TFG, TFRC, TGFB1, THRAP3, THRB, TIMM44, TIMP1, TLK1, TMCO1, TMED3, TMED9, TMEM116, TMEM120B, TMEM135, TMEM165, TMEM242, TMEM245, TNIK, TPR, TRAPPC8, TRAPPC9, TRIP12, TRNAU1AP, TSPAN14,
TTBK2, TTC17, TTF1, TUT4, TXNDC16, TXNRD1, UBA2, UBAP1, UBC, UBE2B, UBE2D3, UBE2H, UBE2N, UBR4, UGGT1, UHMK1, URB2, USO1, USP28, USP48, VAMP2, VEZT, VHL, VPS13D, VRK2,
VWA8, WASF2, WDR59, WIPI2, WWOX, XKR3, XPO5, XPO6, XPR1, XRRA1, YARS1, ZC3HAV1, ZCCHC7, ZDHHC21, ZEB2, ZER1, ZFAND6, ZFC3H1, ZNF431, ZNF609, ZNF655, ZNF782, ZNF83, ZYG11B, ZZZ3

Down-regulated or lower (499):
RPL6, KDM2A, REV3L, MCM9, DDHD1, SET, SCG3, SDCCAG8, GANAB, YY1AP1, TSLIG1, SUCLG2, SNX3, CNKSR3, SMG1, EVL, GPS1, ARL15, TMBIM6, MKI67, H3-3B, CTDSPL2, TXNIP, PPP3CA, ZNF217,
ZNF496, KIF13A, PKN2, SLC25A25, PLEC, GAPDH, TFCP2, STAU2, WSB1, RHOT1, MIB1, CUL2, GSTO1, SEMA3A, CLIC1, SLC6A6, ETF1, H1-10, DHCR7, KMT2E, PPP3CB, WWC2, NACA, DNM1, TMOD3,
SRRM2, CTNNA1, TIMM23B, DROSHA, SLC25A1, KIDINS220, HDLBP, PTPRB, SLC9A7, RPSA, POLR1B, NAA25, ZNF346, DAND5, UPF3A, NT5C2, PDZD8, PIK3CB, PSME4, CAPN7, MYO9B, PSMD2, DAPK1, FASTKD1, RPRD1B,
TXNRD2, DCP1A, PHF19, ANXA7, PPA1, PPP1CA, LRIF1, RBMX, RTF1, ZCCHC14, BAZ1B, CCNA2, DGCR2, MGA, QRICH1, WDR44, RPL35, CLEC16A, CLIC4, APRT, NAP1L4, BAZ1A, TRAPPC10, KIAA0232, PPP6R2,
POTEF, TAF1, RBM15, TRAK1, FOXK2, MYO1D, RPS3, BCOR, USP32, EIF4G3, HELLS, ZBTB11, YES1, RPL15, GULP1, TERF2, ZC3H13, CASS4, ATAD3A, AATF, ATXN10, PAFAH1B2, TRPM7, TUBA1B, CUL1,
PPM1F, BRAF, HIVEP1, RDX, FUCA2, POLA1, AVL9, ELOF1, PIP4K2A, HOOK3, PARP4, NCKAP1, ABHD12, DLG1, CEP135, SON, ANKRD13C, UTP20, GALNT2, SINHCAF, TPP2, MBOAT7, DENND1B, DYRK1A, DBT,
RNF217, TMEM131L, IGF2BP3, IMMP2L, EIF3I, SARS2, ENO1, PHACTR4, CMPK1, MKLN1, TNRC6A, SLC10A7, KCMF1, SLC25A42, KTN1, CDC123, DNAAF9, GOLPH3L, NUP155, ENSA, VKORC1L1, DLGAP3, PACSIN2, RNGTT, PKP4,
ARHGAP24, E2F3, COX5A, UBE2L3, LRRC61, NOC2L, NFE2L2, ARHGAP35, SAP130, HBG2, EXOC3, TFR2, MIA3, CCAR1, TBC1D8, SOS1, KAT6A, PSMA1, PTPN2, DMTF1, NCOA3, CMSS1, ADCY7, AGO3, RABGAP1L,
BPTF, TSC22D2, BAZ2B, RNASEH1, HNRNPD, CENPP, PTGES2, DDX10, CPEB1, NSUN2, NCAM2, ACSL3, UCK2, PPIG, FAM20B, ICE1, VPS35L, CLTA, CCNI, SATB2, CHD8, BMPR1A, DHX30, PAPOLA, EXOC4,
ARHGAP18, SYNJ2, MASTL, WDR26, EPB41L2, CSE1L, RPN1, KAZN, UBAP2L, KRT8, LYRM4, ZC3HC1, NFX1, RANBP2, U2SURP, GALNT15, SCAI, PCSK7, PTPN11, RBM39, CLASP1, OSBPL9, CENPF, DNAJC6, PRKAR2A,
PRKCSH, PDIA3, MYO3B, TET2, R3HDM2, CD81, NOP58, CNTRL, NAP1L1, GATAD2A, SUPT3H, CLCN7, PIP5K1C, SCFD2, TUBA1C, RTF2, ENOSF1, NRDC, UBR3, CORO1B, RNF130, FNDC3A, R3HDM1, LLGL2, PTP4A2,
ST8SIA6, IGF2BP2, UVRAG, SSBP2, DYNC2I1, SLC44A5, RBBP5, POGZ, MRPL13, INTS3, LBR, CDC42BPA, CRK, XPNPEP3, VMP1, PRKCB, SUGCT, KNTC1, CDKAL1, MLLT10, CDC42SE2, PLCD1, DOK7, PPME1, HAUS6,
KPNB1, MON2, CHD9, HNRNPF, FBH1, KDM3B, PDE8A, PTPRC, CANT1, SKIC3, ARID1B, PPP1R9B, NOL9, ALDH1A2, MTX2, EGLN1, KHDRBS1, ATG5, G3BP1, MITF, SLTM, IPO9, CRADD, TELO2, WTAP,
BCAS3, LCORL, DDX46, MDN1, APLP2, OLA1, SMCHD1, SYTL2, CCDC91, DNAJC2, MPG, CPEB4, RANGAP1, CHD1, BTBD7, ERCC8, RFX2, VCL, EIF5B, HECTD4, CABIN1, SYNCRIP, SMYD3, TNPO1, ECI2,
KMT5B, EXOC5, RALY, RHOBTB3, SSR1, NPRL3, CERS6, AHCYL2, NMU, CHCHD3, RMND1, ETV6, ATP1A4, IFT88, BACH2, VTI1A, LMNA, ZSCAN5A, GCLM, RPS28, WRN, SMAD2, ITGB1BP1, CPSF6, STT3B,
HNRNPA3, TUSC3, ACTN4, DENND5A, TNKS, KMT2C, PLEKHA5, UBN2, HBG1, MAN1A2, CLSPN, CEP85L, DMAC2L, LRCH3, NR6A1, PCDH9, PRKCI, ZFYVE28, RAP1A, CNNM2, PUM1, MICAL3, MRPL20, CAP1, ATAD3B,
FAF1, NEK1, MAP4K4, ACBD6, GNAS, PTK2B, CYFIP1, MPHOSPH9, IQGAP1, COPG2, DIAPH1, NR3C1, MAST2, EIF2S3, IGF1R, AGPS, ARID4A, SLC20A2, ARHGAP6, CBX3, TBL1X, DENND1A, TYW1, TES, NLRP1,
SSU72, KPNA6, RPL18, PRELID2, ATXN2, SFT2D1, EIF4G1, CCT3, PRIM2, LIN9, ACAP2, CHST11, PTPN7, WAC, NUP107, GSE1, DNAJC9, SPOP, XPO1, EDEM3, DTNBP1, PTCD3, USP15, FANCL, ATP5F1B,
CEP192, ILF3, PTGES3, RPS7, NF2, MOB3B, CLPTM1, SUSD6, RPS11, GPHN, EPHB6, CDC27, PLCL1, CAPRIN1, ATAD2B, USP34, PRPF40A, ANAPC5, MARF1, TFF1, CMC2, SOAT1, RPLP0, PARP1, THADA,
ABL1, DPY19L4, HSPD1, IPO7, CPPED1, NMNAT1, MEIS2, ATG7, MRPS34, NDUFA5, AK1, JMJD1C, NCOA4, WDR70, SNRNP70, NDC80, PPIL2, HSPG2, KMT2A, PAN3, SGMS1, ABHD2, SRP72, NCOA7

Gene list: K562 CYC116 100NM 24H
